Organism: Homo sapiens
Source: CM4AI KOLF21J CRISPRi Gene Perturbation Atlas, Harmonizome

Up-regulated genes (276):
AAGAB, ABCA10, ABR, ACOT1, ACTN4, ADAT3, ADTRP, ALS2CL, ANXA13, AOC1, APOL5, AQP1, ARHGAP31, ARSF, AS3MT, ASB4, ASCL2, ASCL3, ATF6, ATP1A2, ATP1B4, ATP6V0D2, ATXN2, BARHL1, BFSP2,
BPIFB1, BSND, BTNL3, C10orf53, C11orf91, C1orf105, C1orf232, C1QTNF2, C22orf31, C3AR1, C6orf163, C9orf57, CA6, CA9, CACNG3, CACNG8, CASQ2, CCDC3, CCDC33, CCDC92, CCDC9B, CD5, CD80, CERKL, CHADL,
CHRM1, CLDN22, CLEC2B, CLNK, CLRN1, CMPK2, CNGA1, COL17A1, COL7A1, CRIP1, CRYBB3, CTCF, CTDNEP1, CUL7, CYP26C1, CYP4F22, DAPP1, DCAF10, DDAH1, DMTN, DNA2, DNAAF1, DNAH2, DPRX, DRC3,
DTHD1, EFCAB12, EGR4, EI24, EPB42, ERVV-2, ESAM, FABP7, FAM237B, FAM43B, FBXL22, FBXO41, FGF16, FKBP6, FLRT1, FOXC2, FUT5, GABRD, GAMT, GCSAM, GDPD4, GH2, GNA15, GNAT3, GPR179,
GPR62, GPX5, GSDMA, GYS2, H2BC3, H2BK1, HAGHL, HBA1, HCN1, HEATR9, HHATL, HHIPL2, HLA-G, HNF1A, HSD11B1, HSD17B2, HTR4, IBSP, IFITM10, IHO1, INTS4, IP6K2, IRF4, IRGM, IRX6,
ISL1, ITGAL, ITGB7, KCNA6, KLF16, KLRK1, KSR2, LCN12, LCNL1, LDHC, LKAAEAR1, LOC114841035, LRRC46, LRRC61, LRRN3, LY6G6D, LY6L, MAP1A, MDC1, MDFIC2, MLC1, MMP12, MOCS2, MORN4, MPL,
MROH2A, MSRB1, MUC20, MYF6, MYO1F, MYOC, MYRIP, NANOGNB, NCOA7, NFE2, NIPSNAP1, NKX6-1, NPPB, NTSR2, NXPH4, NYX, OAZ3, OC90, OR13A1, OR2AT4, OR56A3, OR56A4, OSR2, P3H3, PASD1,
PCDHGB3, PCED1A, PDCL2, PENK, PF4V1, PGBDF, PLEK, PNLIPRP3, POU3F2, PPM1M, PPP1R14D, PRG2, PRG4, PROB1, PRR15, PSORS1C2, PSTK, PTGFR, PTK6, RBM11, RBP5, RDH11, RDH8, REC114, RGS4,
RS1, SAG, SALL2, SAMD15, SCN10A, SCN2B, SCO1, SENP5, SEPTIN12, SERPINA11, SERTM2, SFXN3, SH2D7, SHPK, SLC15A5, SLC23A3, SLC36A3, SLC38A11, SLC39A13, SLC4A1, SLC6A19, SLC9A3, SLITRK1, SMG6, SMPX,
SNRPB, SP7, SPAAR, SPATA16, SPATA31C1, SPATA31G1, SPATA31H1, SPATS1, SPMIP11, ST6GALNAC1, SULT6B1, SYCP3, TAL2, TAP2, TAS2R19, TBC1D10C, TEX12, THBD, THRSP, THSD8, TIMD4, TM4SF1, TMEM123, TMEM170B, TMEM215,
TMEM89, TRAPPC2B, TREML1, TRIM77, TRMT11, TSPAN19, TSPAN32, TSPAN8, TUBB, TYMP, UBE2NL, UHRF2, UMODL1, UROC1, VCAM1, VMA12, WFDC1, WNT10B, WNT9B, XXYLT1, ZCCHC12, ZFP14, ZGPAT, ZNF124, ZNF679,
ZSWIM2

Silenced gene: LUC7L
